Organism: Homo sapiens
Source: Harmonizome dataset LINCS L1000 CMAP CRISPR Knockout Consensus Signatures
Set type: gene perturbation
Association: gene-gene associations by differential expression of gene A following perturbation of gene B
Measurement: gene expression by L1000 assay

Increased expression (250):
MYBPC1, NPIPB3, RGS5, ASPN, FHL1, AKAP12, MBD1, S100P, COG7, EIF5A, GNAS, SPRED2, CCN2, ABLIM1, OGN, FABP7, ZNF91, THBS4, TNNC1, FABP4, HSPH1, PEG10, BMP2, ATP1A2, MGP,
CXCL12, SFRP1, CXCL8, MFAP4, METRN, SFRP4, SLC12A2, SRPX, BEX1, RFTN1, FILIP1L, PTN, LAMA2, CRYAB, MTUS1, DKK1, CFD, FBN2, RET, S100A7, TNNC2, AREG, CNTN1, FSTL1, ADAMTS5,
CXCL2, RTN2, TTN, PDGFRL, PXDN, SAMD4A, CAVIN2, SORBS1, PADI2, KLHL41, DHRS2, FBLN5, RAB11FIP1, ACTA1, CX3CR1, CILP, VCL, CCNA2, GPX1, ARHGAP29, MFAP5, CKM, PNMA2, IL6ST, DACH1,
TPM2, AGR2, MYL2, HSPB8, SPTBN1, COL14A1, EIF2S3, TSPAN8, SELE, ALDH1A3, SPARCL1, RELB, ITM2A, DMTF1, SPARC, PI3, PMAIP1, CSRP3, ACTG2, CDV3, NT5C2, TRIM16, A2M, MYL1, SYNM,
HSP90AA1, ANXA3, DST, ETS1, COL9A3, MT1E, TAGLN, TPM3, TTC39A, TJP2, TACC1, KCNJ16, KLF6, LGALS3BP, GOLGA8A, TGFBR2, FGFR1, PODXL, DCN, CELF2, ATF3, NAV2, NEBL, FBN1, TENT5A,
NR2F1, MMP3, PLS3, RASSF2, CES1, ABLIM3, RBM26, BMP4, FMO2, TGFB3, LHFPL6, EPHA2, RBMS1, TRMT2B, SPINK1, LDB3, TOX, XIC, RELN, MARCKS, PLK2, ZNF160, MEG3, TESC, KDSR,
ZEB1, IFI27, MPHOSPH8, CASQ2, MAFF, DES, MYOZ2, ANK2, USP47, PAMR1, GRK5, DNAJB6, OSBPL1A, GUSBP3, APOD, MUC5AC, LUM, ANKRD11, SPRY2, STC2, TIE1, MAOB, NFIB, JAM2, PLAAT3,
MCM2, MGLL, ATP8B1, PDE8B, ASCL1, RGCC, GPRC5B, ACTA2, IGF1, PEBP1, RNF125, GPC3, IFRD1, CHAC1, SCUBE2, SERPINB2, FMOD, RBPMS, SSPN, C1S, OGA, NOLC1, ACTN2, ADIPOQ, TNFAIP3,
TNNI1, LIPG, ADAM12, ABAT, TUBB2B, APOLD1, LRRFIP1, GTF2H3, MAB21L2, FGF1, RGS1, MKNK2, ZFHX4, MAGT1, GABARAPL1, MYOM1, AZU1, EEF1A2, MPO, PLCB4, CD93, DPT, MTCL1, PLIN3, TFF1,
PKIA, ZNF430, CDH1, MAB21L1, STOM, ATP2A2, PHACTR4, TM4SF1, LIMCH1, SWAP70, FAR2, XPO7, GADD45B, CTSG, RSL1D1, F2R, CRY1, IKBKE, AKR1B10, DYNLL1, ATP2A1, CASP2, MYL11, PDE4DIP, RNF167

Decreased expression (247):
CDCA4, CD40, HS2ST1, CA12, S100A9, RNASE1, SLC3A1, SLC39A8, CXCL10, S100A8, TGFBI, WT1, ALOX5, CHI3L1, GRB7, HP, PRAME, CTSH, HOXC6, LEF1, ARNT2, ANPEP, SSBP2, TPD52L1, SNX10,
FCGR2B, SLC6A8, CPB1, QPCT, PLA2G7, SLC26A2, SELENBP1, NMU, CP, ANXA4, TDO2, DEGS1, GNAO1, RXRA, SHROOM2, PPA2, NUSAP1, PPP3CA, FGFR3, IMPA2, LY6E, CDC20, APOBEC3G, CHN1, TGFB1,
SELENOP, NPL, CDH3, TPSAB1, SERPINE2, ATP10D, PKM, CYP1B1, TRIB2, IGFBP2, NRGN, SRD5A1, SLC37A4, CXCL11, FCGR2A, PLIN2, PID1, GPNMB, VCAM1, ITGB3BP, CHN2, CXCL9, AQP9, PON3, PDLIM4,
TMEM176B, CENPU, EMP3, RIPK4, IDO1, NVL, COXFA4L2, S100A12, SERPINI1, PRKACB, HLA-DOB, AHNAK2, HSDL2, S100A2, LAPTM4B, EPHA4, HBB, IL7, GRAMD4, IGSF6, MAPK6, MARCHF1, RAB13, SDC2, TCTA,
GSTA4, ZNF395, ACP3, GJB1, ACP5, CAMKK2, CALML3, C11orf71, CLEC7A, PLA2G4A, LGALS2, DPM3, IGFBP1, HSD11B1, RRAGA, MAGEA3, ING2, TFEC, PLEKHF2, FXYD2, PCP4, FKBP4, TWF1, GSTO1, CCL13,
MGAT2, HBD, TMEM158, SLC30A1, ARFIP1, NPTX2, EPHX1, ARFGAP3, SSBP3, GRB14, PIR, PDGFC, UCP2, FTH1, HMGN4, HNMT, NSG1, HLA-DMB, AZF1, FPR3, SIDT2, MDFIC, COMT, MMP9, SATB2,
CRIP2, ACSM3, GSTA1, HS3ST1, TRIM2, PGAP3, DEPTOR, SLC7A7, TMEM106C, FCN1, MCUB, PIK3CA, ALG6, SFN, PAPSS1, CTSZ, FKBP1B, NEK2, ACSL1, CNOT4, RAPSN, NETO2, RACGAP1, H2AC25, ENC1,
DAPK1, H1-2, PLBD1, TMEM106B, CRYM, IRF2, MFHAS1, CRYL1, TSC22D1, RNF19B, PTMS, MPC2, CCL8, GNA15, SAP30, HOXD1, CTSD, TMEM134, EML3, PKP1, OSBPL3, MUC4, CD58, S100A4, GAS2L1,
ABCC4, TNC, MEST, EREG, CYFIP2, CDC42EP3, CPA3, HDDC2, PRDX4, SLC38A6, ACOT13, COL1A2, GNG10, ZCCHC10, NUDT11, CSTA, ZFP36L1, TOB1, SAMSN1, MPP1, EPHX2, KYNU, KRT6B, FAM13A, COL18A1,
FGG, HTATIP2, NDUFB5, EFNA4, BCL7B, AMD1, GPC1, CDHR1, CCL18, NDRG1, PLXNB2, TIMM9, CPVL, CLEC2B, PTK2B, USP3, NPTN, PCK1, CORO1B, CLCA2, AIMP1, PAN2

Set: NUP54
nucleoporin 54kDa. The nuclear envelope creates distinct nuclear and cytoplasmic compartments in eukaryotic cells. It consists of two concentric membranes perforated by nuclear pores, large protein complexes that form aqueous channels to regulate the flow of macromolecules between the nucleus and the cytoplasm. These complexes are composed of at least 100 different polypeptide subunits, many of which belong to the nucleoporin family. This gene encodes a member of the phe-gly (FG) repeat-containing nucleoporin subset. Multiple alternatively spliced transcript variants have been found for this gene. [provided by RefSeq, Jun 2013] (NCBI Entrez Gene Database, 53371)
Link: https://ncbi.nlm.nih.gov/gene/53371
